Perturbed factor: SMARCB1 (DataSet_03_313)
Organism: Homo sapiens
Source: KnockTF
Method: differential expression after knockdown or knockout of a transcription factor or cofactor; direction is not given

Most changed genes, in the source's order (500):
GCNT3, IL24, TM4SF4, WFDC21P, SERPINA9, SCG5, NPPB, SPOCD1, HMOX1, TNFRSF1B, WNK4, EFNA1, SBSN, GM2A, HSPA1B, CHAC1, HSPA1A, RDH10, MMP9, P3H2, CSF3, PPL, CXCL6, SHISA2, SCIN,
COL6A1, IGFBP5, SESN2, SCD, G0S2, ADORA2A, SERINC2, KYNU, FCMR, FILIP1L, SERPIND1, AGTR1, SMARCB1, GPR4, ARC, KLF4, FOLR3, COL4A1, CCL5, ARHGDIB, S1PR3, NR2F1, IL12A, HLA-DRA, STC1,
GADD45B, FGF2, ABCA1, RAC2, GAL, FRMD5, CEBPG, IRF1, SP140, SIRPA, SLC46A3, HLA-DMB, LINC02915, PRND, RGS2, IGFBP4, MMP15, FTH1, CCL2, HNF1B, F2RL1, CSF2, CPA4, LY96, MMP3,
EPAS1, DRAM1, CEMIP, OLR1, STOM, HTRA1, IGFBP2, OLFML2A, HAS3, MALL, KRT34, CFH, S100A3, FOS, GLIPR1, HLA-DRB6, ATOSB, AADAC, IGFBP7, AOX1, CD14, LEF1, HSPA8, TNFAIP2, ERRFI1,
CCL20, DDIT4, LYPD6B, SNAI2, ABI3BP, B4GALT4, BCAR1, ITPRIP, FBN2, IFNAR1, PPP1R3C, CALU, HES5, MIR646HG, KRT81, MTHFD2L, ULBP1, PRSS23, OLFML3, FAM107B, SOCS2, SLC22A15, RPL29, STXBP6, CHSY3,
ZSCAN16, TXNIP, SOD2, IL1B, POU2F2, CCL26, FSTL1, CACNG6, LAMC2, DCDC2, ANKRD55, ABLIM3, TPRG1L, SAMD9L, ULBP2, CD74, SLC22A4, SPRY1, KRT8, PRRG1, NTN4, CAPN5, QPCT, CCL3L3, THY1,
TDO2, EDN1, MSX1, NUP210, GATA3, NRIP3, WWC1, THBD, DNTTIP1, TMEM45A, GRPEL2, AXIN2, HSPA2, SFTA1P, CGN, COL5A2, NNMT, HLA-DPA1, TMEM132A, SMTN, CASK, KAAG1, PLCD4, SLC6A6, COL6A2,
ADRB2, MAGEA1, PHGDH, HOXB2, ABHD5, PLEK2, MPP4, SH3RF2, MBNL2, HKDC1, TNFRSF10D, GFI1, SLC29A2, STING1, PTX3, SNORD48, VNN1, GAD1, FOSB, SNTB1, NEK2, TIMP3, SLC2A1, IL6, DHCR7,
F3, TM4SF19, CD9, CLMP, PXDN, TRIB3, TUFT1, ACSL3, PRKCE, BGN, ATF3, HOXB8, TM7SF2, NUAK2, SLC35F5, MMP11, MT1G, LPIN1, RFTN1, ADM, PLAT, MVK, ITGA1, MXD3, SERPINE2,
WT1, RPPH1, GPSM3, ANO10, SNORA61, ESM1, GPX7, CDC42EP2, USB1, GAS2L3, DNER, SNHG15, DPYD, RIPK4, ADM2, UST, TNFRSF21, BIRC3, FDFT1, DCHS1, RGS4, MRPS9, CNTRL, RBPMS2, GEMIN6,
CD68, GXYLT1, PTGES, OSTF1, PMAIP1, SASH1, ZNF467, STC2, SLC27A2, TAGLN, MAMLD1, RND3, RNF24, TNIP1, LOC201651, EFEMP2, NMT2, ITGB2, TMEM135, CDC42EP5, ITGB8, BCL3, SH2B3, BARD1, CDRT4,
HYLS1, CCL3, NFIL3, KIF15, FASN, PTPRB, LRRC8A, QSOX1, KCTD4, PBX3, FAM24B, IL13RA2, NCOA7, CCND3, LRIG1, HMGCS1, WWTR1, FLJ40504, ENG, PSG9, CD82, GLRX, HBQ1, C1QTNF1, TTYH3,
CHPF2, SH3BGRL3, ZCCHC8, NETO2, PGM2L1, PTPN1, TNIP3, PROCR, TMC6, DNAJA4, ARHGAP22, FAM43A, GREM1, SNAP25, PSMB9, CSRP1, NFKBIA, ELAPOR1, EPCAM, IVNS1ABP, ZC3H12A, JUND, GNAQ, MTSS1, TBX2,
HSPA6, CELSR2, HMGCR, SLC7A11, KIF20A, TROAP, OSCAR, EXTL3, SMOX, SLC30A3, ZNF526, GLDC, METRNL, WWC3, MIR383, RELB, CMTM8, CTSL, MYLIP, KDELR3, SOCS3, CDR2L, CYP1B1, NPC1, MIR22HG,
IFI44, GPATCH2, ITFG2, WDR37, MYPN, EFNB2, PXYLP1, ELFN2, LTBP2, PITX1, ZNF18, EPHB1, SLC46A1, RMI2, RGS7, CIITA, HINT2, HOXB4, TRAPPC2B, THSD1, PLXNA3, TANC1, ST7-AS1, RGCC, KRTAP4-8,
SEC22B, DDIT3, SLC9A1, UGT2B7, JUNB, POLR2L, CYBA, TM4SF1, LAT, OGFRL1, CDC26, UPF3B, LCE2A, VSTM1, NDFIP2, SEMA3A, SIK1, CDC25C, TRIM63, ZNF184, TFAP2C, EFCAB14, NUSAP1, KIF4A, ZNF233,
SNORA3B, ACO1, CENPA, EVA1B, STX11, AVPI1, TPST2, CHST15, CCDC77, SRPX, EPDR1, SH3RF1, IMPA2, E2F7, HLA-DMA, ECM1, MMP24, PROSER2, ST3GAL6, HAUS5, PLCB2, DOCK2, DUSP5, TMEM79, GPAT3,
PCOLCE2, GSTT1, ENTPD7, ZFP36L2, LCTL, MT1F, TRAPPC9, COTL1, ADARB1, ZNF804A, BLTP3A, SNAPC1, TGFBR3, PLEKHA8P1, CDCP1, AURKB, SLC1A4, EVPL, TAGLN2, PLEKHM1, RBKS, G3BP1, MAP3K5, CSRP2, ZBTB46,
SLAIN1, SOX9, ACOX2, WNT5A, MT2A, ITGA5, MTURN, AARS1, ECSCR, CTNNBIP1, NCAPG, SPIN4, SLC39A10, ACSM3, CNRIP1, CLN5, PLA2G4C, BAMBI, THEM6, CCND2, STAM, MTHFD2, TSPAN10, TRNP1, BMP6,
SLC38A2, ATP8B1, IL1RAPL1, RAB3B, SLC5A8, TIMELESS, CCNA2, VASN, PSPH, FOXM1, PPP3CA-DT, CTSB, NRROS, LINC00092, PGBD3, TUBE1, SESTD1, RAB15, B3GLCT, TSPAN14, ENDOD1, TSPYL1, TMEM200A, KISS1R, TLCD1
